Gene list: OB-65-AI50_0.01uM
Species: Homo sapiens
Database: Harmonizome dataset NIBR DRUG-seq U2OS MoA Box Gene Expression Profiles
Description: Dose=0.01uM, Rgfp966, HDAC3 active-site competitive inhibitor;HDAC3 targeting HDAC3 (Novartis, 56650312)
Link: https://pubchem.ncbi.nlm.nih.gov/compound/56650312
Set type: drug perturbation
Association: gene-drug perturbation associations by differential expression of gene following drug perturbation
Measurement: gene expression by RNA-seq

Increased expression (4):
- PPDPF (pancreatic progenitor cell differentiation and proliferation factor)
- PGP (phosphoglycolate phosphatase)
- RACK1 (receptor for activated C kinase 1)
- RPL31 (ribosomal protein L31)

Decreased expression (3):
DLG5 ZNF3 SEC31A
